Gene list: BRD-K00088062_Tpl2_HCC515_6.0_h_40.0_um
Species: Homo sapiens
Database: Harmonizome dataset LINCS L1000 CMAP Signatures of Differentially Expressed Genes for Small Molecules
Set type: small molecule perturbation
Association: gene-small molecule associations by differential expression of gene following small molecule perturbation
Measurement: gene expression by L1000 assay

Increased expression (23):
1060P11.3, ALOX5, CPS1, DDX3Y, DEFB1, EAPP, EIF1AY, GADD45B, GULP1, IGKV1-5, JCHAIN, KDM5D, KRT7, MAL, MLANA, PMEL, PSMD10, RAB11FIP1, RFC5, RPL27A, RPL38, RPS11, TYRP1

Decreased expression (38):
ADORA2B ALDH1A3 ARL4C AZGP1 BMP4 CHGB CHRDL1 CPB1 DNAJC12 DUSP4 DUSP6 EGR2 EPHA2 ETS2 FOSL1 FSD1 GLUL HBEGF ID1 IER3 IGF1 IGFBP2 MMP9 NPTX2 NPY1R
P2RX5 PHLDA1 PPA1 PTN RFTN1 SFRP1 SLC16A3 SPRED2 SPRY2 SPRY4 STC1 TMEM158 XIST
